Set: CPC006 LOVO 6H-tw 37-10.0
Species: Homo sapiens
Database: Enrichr library LINCS L1000 Chem Pert
Set type: genes differentially expressed after treatment with a drug or compound
Resource: https://clue.io/

Up-regulated or higher (106):
- AASS (aminoadipate-semialdehyde synthase)
- ABCA4 (ATP binding cassette subfamily A member 4)
- ABI2 (abl interactor 2)
- ACVR1 (activin A receptor type 1)
- ADA (adenosine deaminase)
- ADH5 (alcohol dehydrogenase 5 (class III), chi polypeptide)
- AKT3 (AKT serine/threonine kinase 3)
- ALDH3B1 (aldehyde dehydrogenase 3 family member B1)
- ANK1 (ankyrin 1)
- AP1M2 (adaptor related protein complex 1 subunit mu 2)
- APBB2 (amyloid beta precursor protein binding family B member 2)
- APC2 (APC regulator of Wnt signaling pathway 2)
- APMAP (adipocyte plasma membrane associated protein)
- APOC4 (apolipoprotein C4)
- ARHGAP35 (Rho GTPase activating protein 35)
- ARL3 (ARF like GTPase 3)
- ASGR2 (asialoglycoprotein receptor 2)
- ATP6V0E1 (ATPase H+ transporting V0 subunit e1)
- B3GALT1 (beta-1,3-galactosyltransferase 1)
- BBX (BBX high mobility group box domain containing)
- BIRC2 (baculoviral IAP repeat containing 2)
- BMP1 (bone morphogenetic protein 1)
- BRD3OS (BRD3 opposite strand)
- BTBD7 (BTB domain containing 7)
- CCDC144A (coiled-coil domain containing 144A)
- CCNC (cyclin C)
- CD3G (CD3 gamma subunit of T-cell receptor complex)
- CD4 (CD4 molecule)
- CD8B (CD8 subunit beta)
- CDC14B (cell division cycle 14B)
- CDH6 (cadherin 6)
- CDKN2D (cyclin dependent kinase inhibitor 2D)
- CHML (CHM like Rab escort protein)
- COL1A1 (collagen type I alpha 1 chain)
- COLGALT2 (collagen beta(1-O)galactosyltransferase 2)
- CPNE6 (copine 6)
- DBP (D-box binding PAR bZIP transcription factor)
- DCAF11 (DDB1 and CUL4 associated factor 11)
- DGCR6L (DiGeorge syndrome critical region gene 6 like)
- DOCK9 (dedicator of cytokinesis 9)
- DPT (dermatopontin)
- DSP (desmoplakin)
- DUOX2 (dual oxidase 2)
- EHD1 (EH domain containing 1)
- ELK4 (ETS transcription factor ELK4)
- EPHB1 (EPH receptor B1)
- EPHX2 (epoxide hydrolase 2)
- EPS8 (EGFR pathway substrate 8, signaling adaptor)
- EVA1B (eva-1 homolog B)
- FAIM (Fas apoptotic inhibitory molecule)
- FBP2 (fructose-bisphosphatase 2)
- FLJ42627 (uncharacterized LOC645644)
- GABBR2 (gamma-aminobutyric acid type B receptor subunit 2)
- GADD45B (growth arrest and DNA damage inducible beta)
- GAPDH (glyceraldehyde-3-phosphate dehydrogenase)
- GHR (growth hormone receptor)
- GNA11 (G protein subunit alpha 11)
- GRN (granulin precursor)
- GTF2H3 (general transcription factor IIH subunit 3)
- HEBP1 (heme binding protein 1)
- HEMK1 (HemK methyltransferase 1, mitochondrial release factors N(5)-glutamine)
- HLTF (helicase like transcription factor)
- ICOS (inducible T cell costimulator)
- IDE (insulin degrading enzyme)
- IL6ST (interleukin 6 cytokine family signal transducer)
- IQCH (IQ motif containing H)
- ISG20 (interferon stimulated exonuclease gene 20)
- ITGB3 (integrin subunit beta 3)
- ITSN1 (intersectin 1)
- ITSN2 (intersectin 2)
- KDELR3 (KDEL endoplasmic reticulum protein retention receptor 3)
- KLHDC10 (kelch domain containing 10)
- KNG1 (kininogen 1)
- LGI2 (leucine rich repeat LGI family member 2)
- LGR4 (leucine rich repeat containing G protein-coupled receptor 4)
- MAGI1 (membrane associated guanylate kinase, WW and PDZ domain containing 1)
- MAP4K5 (mitogen-activated protein kinase kinase kinase kinase 5)
- MARS1 (methionyl-tRNA synthetase 1)
- NCKAP1 (NCK associated protein 1)
- NKAPD1 (NKAP domain containing 1)
- NPBWR2 (neuropeptides B and W receptor 2)
- NPFF (neuropeptide FF-amide peptide precursor)
- NR2F6 (nuclear receptor subfamily 2 group F member 6)
- OGT (O-linked N-acetylglucosamine (GlcNAc) transferase)
- PARD3 (par-3 family cell polarity regulator)
- PLS1 (plastin 1)
- PMP22 (peripheral myelin protein 22)
- PMPCA (peptidase, mitochondrial processing subunit alpha)
- PNLIPRP2 (pancreatic lipase related protein 2 (gene/pseudogene))
- PNOC (prepronociceptin)
- POU4F2 (POU class 4 homeobox 2)
- PPID (peptidylprolyl isomerase D)
- PPP1R9A (protein phosphatase 1 regulatory subunit 9A)
- PRY (PTPN13 like Y-linked)
- PTPN13 (protein tyrosine phosphatase non-receptor type 13)
- PURA (purine rich element binding protein A)
- QKI (QKI, KH domain containing RNA binding)
- RAE1 (ribonucleic acid export 1)
- RAP1GAP (RAP1 GTPase activating protein)
- RARB (retinoic acid receptor beta)
- RNASET2 (ribonuclease T2)
- RNH1 (ribonuclease/angiogenin inhibitor 1)
- ST3GAL6 (ST3 beta-galactoside alpha-2,3-sialyltransferase 6)
- TANK (TRAF family member associated NFKB activator)
- TLCD3A (TLC domain containing 3A)
- TMPRSS3 (transmembrane serine protease 3)

Down-regulated or lower (60):
- ACOT7 (acyl-CoA thioesterase 7)
- ADAM28 (ADAM metallopeptidase domain 28)
- AFF1 (ALF transcription elongation factor 1)
- AJAP1 (adherens junctions associated protein 1)
- AK2 (adenylate kinase 2)
- ALPK1 (alpha kinase 1)
- ANO10 (anoctamin 10)
- AP1S2 (adaptor related protein complex 1 subunit sigma 2)
- AP2A2 (adaptor related protein complex 2 subunit alpha 2)
- APEH (acylaminoacyl-peptide hydrolase)
- APOE (apolipoprotein E)
- ARB2A (ARB2 cotranscriptional regulator A)
- ARHGDIA (Rho GDP dissociation inhibitor alpha)
- ASB1 (ankyrin repeat and SOCS box containing 1)
- ASB8 (ankyrin repeat and SOCS box containing 8)
- ATP5MJ (ATP synthase membrane subunit j)
- ATP9A (ATPase phospholipid transporting 9A)
- BCAT2 (branched chain amino acid transaminase 2)
- BLTP2 (bridge-like lipid transfer protein family member 2)
- CACNB2 (calcium voltage-gated channel auxiliary subunit beta 2)
- CAPN1 (calpain 1)
- CCDC33 (coiled-coil domain containing 33)
- CCDC40 (coiled-coil domain 40 molecular ruler complex subunit)
- CD86 (CD86 molecule)
- DAXX (death domain associated protein)
- DDR2 (discoidin domain receptor tyrosine kinase 2)
- DDX19A (DEAD-box helicase 19A)
- DGKI (diacylglycerol kinase iota)
- DMWD (DM1 locus, WD repeat containing)
- DNAH3 (dynein axonemal heavy chain 3)
- DPM2 (dolichyl-phosphate mannosyltransferase subunit 2, regulatory)
- DUT (deoxyuridine triphosphatase)
- EGFR (epidermal growth factor receptor)
- EHBP1 (EH domain binding protein 1)
- FBXO9 (F-box protein 9)
- FKBP4 (FKBP prolyl isomerase 4)
- FN1 (fibronectin 1)
- FOXD2 (forkhead box D2)
- GFI1B (growth factor independent 1B transcriptional repressor)
- GUF1 (GTP binding elongation factor GUF1)
- HNRNPH2 (heterogeneous nuclear ribonucleoprotein H2)
- HUS1 (HUS1 checkpoint clamp component)
- ITCH (itchy E3 ubiquitin protein ligase)
- ITM2B (integral membrane protein 2B)
- LILRB3 (leukocyte immunoglobulin like receptor B3)
- MRPL19 (mitochondrial ribosomal protein L19)
- MYL9 (myosin light chain 9)
- NIPSNAP1 (nipsnap homolog 1)
- NOTCH2 (notch receptor 2)
- PPIL2 (peptidylprolyl isomerase like 2)
- PPP2R3C (protein phosphatase 2 regulatory subunit B''gamma)
- PRKCD (protein kinase C delta)
- PTCD1 (pentatricopeptide repeat domain 1)
- RAD9A (RAD9 checkpoint clamp component A)
- SGF29 (SAGA complex associated factor 29)
- SMC3 (structural maintenance of chromosomes 3)
- TFDP1 (transcription factor Dp-1)
- TXNRD1 (thioredoxin reductase 1)
- YME1L1 (YME1 like 1 ATPase)
- ZNF83 (zinc finger protein 83)
